Set: LJP005 HCC515 24H-foretinib-10
Species: Homo sapiens
Database: Enrichr library LINCS L1000 Chem Pert
Set type: genes differentially expressed after treatment with a drug or compound
Resource: https://clue.io/

Up-regulated or higher (131):
- MAFB (MAF bZIP transcription factor B)
- ASS1 (argininosuccinate synthase 1)
- SPINT2 (serine peptidase inhibitor, Kunitz type 2)
- WIPI1 (WD repeat domain, phosphoinositide interacting 1)
- CA12 (carbonic anhydrase 12)
- FTH1 (ferritin heavy chain 1)
- GM2A (ganglioside GM2 activator)
- ABHD4 (abhydrolase domain containing 4, N-acyl phospholipase B)
- ICAM1 (intercellular adhesion molecule 1)
- BASP1 (brain abundant membrane attached signal protein 1)
- N4BP2L2 (NEDD4 binding protein 2 like 2)
- MTSS1 (MTSS I-BAR domain containing 1)
- TSC22D3 (TSC22 domain family member 3)
- PLPP3 (phospholipid phosphatase 3)
- RABAC1 (Rab acceptor 1)
- TYROBP (transmembrane immune signaling adaptor TYROBP)
- ASNS (asparagine synthetase (glutamine-hydrolyzing))
- CTSL (cathepsin L)
- CAPN1 (calpain 1)
- SYNE2 (spectrin repeat containing nuclear envelope protein 2)
- CTSB (cathepsin B)
- GPNMB (glycoprotein nmb)
- GAA (alpha glucosidase)
- IGKV1-5 (immunoglobulin kappa variable 1-5)
- NPIPA1 (nuclear pore complex interacting protein family member A1)
- FOXN3 (forkhead box N3)
- BPIFA1 (BPI fold containing family A member 1)
- AMACR (alpha-methylacyl-CoA racemase)
- RRAGC (Ras related GTP binding C)
- IDH1 (isocitrate dehydrogenase (NADP(+)) 1)
- DIAPH2 (diaphanous related formin 2)
- RRAGD (Ras related GTP binding D)
- CYP4B1 (cytochrome P450 family 4 subfamily B member 1)
- PENK (proenkephalin)
- FDPS (farnesyl diphosphate synthase)
- SCNN1A (sodium channel epithelial 1 subunit alpha)
- TRIB3 (tribbles pseudokinase 3)
- VDAC1 (voltage dependent anion channel 1)
- GSN (gelsolin)
- NPC1 (NPC intracellular cholesterol transporter 1)
- LSS (lanosterol synthase)
- INSIG1 (insulin induced gene 1)
- SPP1 (secreted phosphoprotein 1)
- MME (membrane metalloendopeptidase)
- FARP1 (FERM, ARH/RhoGEF and pleckstrin domain protein 1)
- MSMO1 (methylsterol monooxygenase 1)
- TM7SF2 (transmembrane 7 superfamily member 2)
- GRN (granulin precursor)
- ERG28 (ergosterol biosynthesis 28 homolog)
- APOD (apolipoprotein D)
- NEU1 (neuraminidase 1)
- IDS (iduronate 2-sulfatase)
- CYP51A1 (cytochrome P450 family 51 subfamily A member 1)
- SGK1 (serum/glucocorticoid regulated kinase 1)
- WDR19 (WD repeat domain 19)
- SCD (stearoyl-CoA desaturase)
- TOM1L1 (target of myb1 like 1 membrane trafficking protein)
- IDI1 (isopentenyl-diphosphate delta isomerase 1)
- AARS1 (alanyl-tRNA synthetase 1)
- HMOX1 (heme oxygenase 1)
- SCGB2A2 (secretoglobin family 2A member 2)
- SPON2 (spondin 2)
- NEAT1 (nuclear paraspeckle assembly transcript 1)
- SULT1A1 (sulfotransferase family 1A member 1)
- GLUL (glutamate-ammonia ligase)
- HCAR3 (hydroxycarboxylic acid receptor 3)
- PDZK1 (PDZ domain containing 1)
- HMGCR (3-hydroxy-3-methylglutaryl-CoA reductase)
- CTSA (cathepsin A)
- HSD17B7 (hydroxysteroid 17-beta dehydrogenase 7)
- SQLE (squalene epoxidase)
- LY96 (lymphocyte antigen 96)
- ARMCX1 (armadillo repeat containing X-linked 1)
- LDLR (low density lipoprotein receptor)
- S100A14 (S100 calcium binding protein A14)
- PSAP (prosaposin)
- PPL (periplakin)
- CCNG2 (cyclin G2)
- HMGCS1 (3-hydroxy-3-methylglutaryl-CoA synthase 1)
- ATP6AP1 (ATPase H+ transporting accessory protein 1)
- IRF9 (interferon regulatory factor 9)
- CEP57 (centrosomal protein 57)
- ABAT (4-aminobutyrate aminotransferase)
- FDFT1 (farnesyl-diphosphate farnesyltransferase 1)
- PNRC1 (proline rich nuclear receptor coactivator 1)
- TOX3 (TOX high mobility group box family member 3)
- LOC399491
- DHCR7 (7-dehydrocholesterol reductase)
- NPC2 (NPC intracellular cholesterol transporter 2)
- CHI3L1 (chitinase 3 like 1)
- SLC7A7 (solute carrier family 7 member 7)
- HERPUD1 (homocysteine inducible ER protein with ubiquitin like domain 1)
- GNS (glucosamine (N-acetyl)-6-sulfatase)
- PRSS8 (serine protease 8)
- AMDHD2 (amidohydrolase domain containing 2)
- GNPDA1 (glucosamine-6-phosphate deaminase 1)
- DHCR24 (24-dehydrocholesterol reductase)
- SNHG32 (small nucleolar RNA host gene 32)
- NFE2L1 (NFE2 like bZIP transcription factor 1)
- SCPEP1 (serine carboxypeptidase 1)
- ADGRG1 (adhesion G protein-coupled receptor G1)
- TPP1 (tripeptidyl peptidase 1)
- HDAC5 (histone deacetylase 5)
- CDKN1C (cyclin dependent kinase inhibitor 1C)
- SC5D (sterol-C5-desaturase)
- CTSD (cathepsin D)
- SRD5A1 (steroid 5 alpha-reductase 1)
- SERPINA1 (serpin family A member 1)
- ORAI3 (ORAI calcium release-activated calcium modulator 3)
- PSAT1 (phosphoserine aminotransferase 1)
- ASCL1 (achaete-scute family bHLH transcription factor 1)
- DDIT3 (DNA damage inducible transcript 3)
- FOXO4 (forkhead box O4)
- CTSH (cathepsin H)
- PLCB1 (phospholipase C beta 1)
- RBM47 (RNA binding motif protein 47)
- SELENOP (selenoprotein P)
- MUC1 (mucin 1, cell surface associated)
- SLC39A6 (solute carrier family 39 member 6)
- ATP9A (ATPase phospholipid transporting 9A)
- NUPR1 (nuclear protein 1, transcriptional regulator)
- SERPINF1 (serpin family F member 1)
- IFI30 (IFI30 lysosomal thiol reductase)
- TMEM135 (transmembrane protein 135)
- SREBF2 (sterol regulatory element binding transcription factor 2)
- KLHL24 (kelch like family member 24)
- MAOA (monoamine oxidase A)
- PKD1P1 (polycystin 1, transient receptor potential channel interacting pseudogene 1)
- ASAH1 (N-acylsphingosine amidohydrolase 1)
- CFB (complement factor B)
- CEACAM5 (CEA cell adhesion molecule 5)

Down-regulated or lower (104):
AMIGO2, ANP32E, AREG, ARL4C, ASF1B, ATAD2, BRCA1, BYSL, CADM1, CCDC86, CCL2, CCNA2, CCND1, CCND3, CCNE1, CCNE2, CD44, CDC25A, CDC6, CDH2, CDK1, CDK2, CENPU, CSE1L, CTPS1,
CXCL1, CXCL8, DHFR, DKK1, DNAJC9, DNMT1, DTL, DUSP6, EFEMP1, EIF4E, EPHA2, EREG, EXO1, EZH2, F2RL1, FANCI, FEN1, FGFR3, FOSL1, GINS1, GINS2, GLIPR1, GPRC5A, H2AX, HBEGF,
HNRNPAB, HSP90AA1, HSPA8, IGFBP3, JUN, KIF18B, LDHB, LIF, LIG1, LYPD1, MCM10, MCM2, MCM3, MCM4, MCM5, MCM6, MCM7, MELK, MSH2, MYBL1, MYBL2, MYC, MYCBP, NOLC1, OAT,
PCNA, PDE4B, PHLDA2, PLAT, PLCB3, PLEK2, PPA1, PPIF, PRDX2, PRKD3, PTGER4, RAD51AP1, RAD51C, RANBP1, RFC3, RFC4, RFC5, RRM1, RRM2, SOX9, SRSF7, STK17A, SUV39H1, TFRC, TUBA4A,
TUBG1, TYMS, VRK1, ZWINT
